Organism: Homo sapiens
Source: KEA3, kinase perturbations GEO library
Content: genes that change after a single kinase is perturbed (GEO study)

Genes (296):
SERPIND1, DPYSL2, PRR13, TPD52L2, TTC4, NDUFS7, CIB1, OAZ1, CD93, PHLDA1, CAP1, CCND3, MRPS30, HARS1, COPA, MAP4K2, MANF, ACLY, IFNGR2, RPL24, ENO1, PFKFB3, GNS, ADAM19, APP,
CST3, CXCL8, MAP2K1, RPS17, S100A10, EEF2, PABPC4, CD44, EHD1, RBM22, IGFBP4, PGD, IPO11, VDAC1, GSPT1, RPL13AP20, PODXL, IL33R, PLAT, RPL17, EHD4, DCTPP1, HGS, EMP1, ARPC5L,
GHITM, SS18L2, FASN, SRPX, RPL30, RHBDF1, BAG3, AHCY, NES, TMBIM6, SEPTIN9, MRFAP1, GPN1, NUP93, PSMC1, YWHAB, SLC27A3, ADGRG1, RNF149, GLTP, PLEK2, TOMM34, RGS4, RAC2, EFHD2,
EIF2B2, WBP2, ZNF207, CDR2L, TGFBI, PRDX1, CHCHD10, DNAJC9, CARM1, DUSP5, UQCRHL, SERTAD1, DBN1, EIF1, KRT19, RPS27A, GNG11, NCOA4, ADAM15, GAL, ITGA5, TMEM158, CCT3, CCND1, EGR1,
PABPC1, PKM, SHMT2, CTSB, MSN, PECAM1, NBL1, ACTA2, ANP32B, TSPO, TUBB3, RIPOR1, CCT8, JUN, RGL1, SNRPD2, OAF, SPOCK1, TGM2, MALL, FSCN1, SCARB1, DDX5, PSMB7, SAT1,
TWF2, ISG20, PTBP1, S100A6, MRPS6, DRAP1, COX8A, RPS7, NDUFB8, C1QBP, WDR1, COX6B1, YWHAQ, STC1, CALM1, CD81, ANXA2P1, KIAA1191, MORF4L2, YWHAZ, TMSB10, RBM14, GPI, GATAD2A, SLC75A1,
MMP1, SMTN, TRIB1, SLC2A3, TFPI2, RPS26, GSTO1, NOS3, MYL12A, FDFT1, CSNK1D, FERMT3, CDC37, GIMAP4, NDUFS5, ANGPT2, CSRNP1, RPL10A, HNRNPD, ATP5F1A, TMEM230, NOL7, FZD4, PPM1F, SEC61A1,
TIMP1, RPL6, RPL32, CST1, MAPKAPK3, CAPN1, RPS6, PSMD2, CLIC1, ANPEP, GABBR2, EIF3D, RPL26, HMOX1, PRXL2A, CLDN5, DUSP1, AMY1C, TMEM256, ARHGDIB, RALB, RPS16, MSMP, SLC20A1, ITPRIP,
ESM1, PRSS3, RAB7A, HCLS1, NUDC, GOT2, TXNDC12, MARCKSL1, YWHAH, UBE2A, TXN, CCDC86, SRXN1, LSM2, GLUD1, CCNA1, SAMM50, EIF4A3, PFN1, NDUFAB1, CAVIN1, DYSF, ANXA2, ITPR3, RASIP1,
SAE1, PRDX6, SFT2D1, ATP5F1B, PNP, HMGA1, TEAD2, SH3BGRL3, FKBP1A, UBC, YRDC, LIPG, GLO1, PSMD7, POLR2A, BCAP31, SOX18, CSTB, KLF2, OSTF1, BOP1, TUBA1A, SPRED1, HSPA8, PSMA6,
HDAC1, EMP3, GARS1, MMP10, TRNP1, PSMB3, SLC7A5, BHLHE40, MLLT11, TMSB4X, RPL39, NME1, PGK1, PHLDB1, VIM, TOX2, JAG1, SH2B3, SNAR-A1, MMS19, SRRM2, CS, CDC42EP4, HSP90AB1, TFF3,
RPL29, F2RL1, TRIM8, RNA28S5, TNS3, GPX1, ARPC5, MTCH1, CAVIN3, BCL2L13, CCT2, PLSCR3, JAM3, TUBB6, RPS12, UQCRFS1, SRSF9, EIF4A1, TM4SF1, ANXA5, PPP1R18

Set: RAF1 OVEREXPRESSION HUMAN GSE42964 SAMPLE 1982
